Organism: Homo sapiens
Source: Harmonizome dataset Tahoe Therapeutics Tahoe 100M Perturbation Atlas
Set type: drug perturbation
Association: gene-drug perturbation associations by differential expression of gene following drug perturbation
Measurement: gene expression by RNA-seq

Increased expression (100):
NDRG1, ARRDC3, FAM13A, LOC112694756, PLEC, SF3B1, SOD2, EEF2, EIF4H, SLC6A6, TRA2A, MYH9, AKAP9, HIVEP2, POLR2A, SHB, FTH1, TNIP1, KCNMA1, YTHDC1, PRELID2, SRRM2, FMNL2, HSP90AB1, ZNF395,
PPP1R15A, HOOK2, ZMIZ1, PGM3, RABGEF1, GOLGB1, HNRNPA1, PTGES2, HYOU1, KYNU, FOXO3, CRIM1, INTS6, FXR1, EIF1, PREPL, MATR3, HNRNPH1, AP3S1, TFG, KDM6A, FLNA, ABTB2, OGA, RAB8B,
GFPT2, RERE, CADM1, BNIP3L, SLC2A3, SPAG9, HILPDA, RPS12, DDIT4, AHDC1, ZNF292, DYNC1H1, RACK1, XPO1, PICALM, MAD1L1, WWTR1, HERPUD1, HBP1, SPTBN1, PPFIA4, USP37, MLEC, BACE2, ESYT2,
MPRIP, ITPR3, PPP1R12A, COG5, FAM219A, NPTN, RINT1, AP1G1, RYBP, METTL15, RPL3, BZW2, ZSWIM6, SKIC3, COG6, NEDD4L, NAMPT, NFE2L1, PRKAR1A, PMM2, ERO1A, CD109, UBA6, TMF1, AMPD3

Decreased expression (100):
- TMSB10 (thymosin beta 10)
- GAPDH (glyceraldehyde-3-phosphate dehydrogenase)
- COL1A1 (collagen type I alpha 1 chain)
- VIM (vimentin)
- CXCL8 (C-X-C motif chemokine ligand 8)
- TIMP3 (TIMP metallopeptidase inhibitor 3)
- HLA-B (major histocompatibility complex, class I, B)
- SPARC (secreted protein acidic and cysteine rich)
- TMEM158 (transmembrane protein 158)
- COL1A2 (collagen type I alpha 2 chain)
- FN1 (fibronectin 1)
- POTEF (POTE ankyrin domain family member F)
- SERPINE2 (serpin family E member 2)
- F3 (coagulation factor III, tissue factor)
- TGFBI (transforming growth factor beta induced)
- IGFBP3 (insulin like growth factor binding protein 3)
- COL6A3 (collagen type VI alpha 3 chain)
- MT1X (metallothionein 1X)
- TFPI (tissue factor pathway inhibitor)
- PSD3 (pleckstrin and Sec7 domain containing 3)
- LOX (lysyl oxidase)
- CDH13 (cadherin 13)
- CALU (calumenin)
- COL6A1 (collagen type VI alpha 1 chain)
- MAP1B (microtubule associated protein 1B)
- ENO1 (enolase 1)
- TPM4 (tropomyosin 4)
- PTMA (prothymosin alpha)
- HLA-C (major histocompatibility complex, class I, C)
- IL6 (interleukin 6)
- GLIS3 (GLIS family zinc finger 3)
- CD44 (CD44 molecule (IN blood group))
- MARCKS (myristoylated alanine rich protein kinase C substrate)
- TPT1 (tumor protein, translationally-controlled 1)
- PGK1 (phosphoglycerate kinase 1)
- ACTG1 (actin gamma 1)
- TRIO (trio Rho guanine nucleotide exchange factor)
- PRSS23 (serine protease 23)
- IGFBP7 (insulin like growth factor binding protein 7)
- CALD1 (caldesmon 1)
- HMGA2 (high mobility group AT-hook 2)
- SEMA3A (semaphorin 3A)
- VCL (vinculin)
- COL5A1 (collagen type V alpha 1 chain)
- DPYD (dihydropyrimidine dehydrogenase)
- S100A10 (S100 calcium binding protein A10)
- SEMA5A (semaphorin 5A)
- RAI14 (retinoic acid induced 14)
- COL6A2 (collagen type VI alpha 2 chain)
- TNS3 (tensin 3)
- COL5A2 (collagen type V alpha 2 chain)
- RASAL2 (RAS protein activator like 2)
- HIPK2 (homeodomain interacting protein kinase 2)
- TPM1 (tropomyosin 1)
- S100A6 (S100 calcium binding protein A6)
- NUCKS1 (nuclear casein kinase and cyclin dependent kinase substrate 1)
- MAP4 (microtubule associated protein 4)
- COL3A1 (collagen type III alpha 1 chain)
- PTPN12 (protein tyrosine phosphatase non-receptor type 12)
- B2M (beta-2-microglobulin)
- NAV1 (neuron navigator 1)
- SERPINE1 (serpin family E member 1)
- ARPC2 (actin related protein 2/3 complex subunit 2)
- FRMD4A (FERM domain containing 4A)
- SEPTIN7 (septin 7)
- P4HA2 (prolyl 4-hydroxylase subunit alpha 2)
- TM4SF1 (transmembrane 4 L six family member 1)
- TMED9 (transmembrane p24 trafficking protein 9)
- MT2A (metallothionein 2A)
- CAVIN1 (caveolae associated protein 1)
- TUBA1B (tubulin alpha 1b)
- PHLDA1 (pleckstrin homology like domain family A member 1)
- CYP1B1 (cytochrome P450 family 1 subfamily B member 1)
- ANLN (anillin, actin binding protein)
- CKAP4 (cytoskeleton associated protein 4)
- MKLN1 (muskelin 1)
- INHBA (inhibin subunit beta A)
- EXT1 (exostosin glycosyltransferase 1)
- PDIA3 (protein disulfide isomerase family A member 3)
- AHNAK (AHNAK nucleoprotein)
- LAMB1 (laminin subunit beta 1)
- VEGFC (vascular endothelial growth factor C)
- CAV1 (caveolin 1)
- PLOD1 (procollagen-lysine,2-oxoglutarate 5-dioxygenase 1)
- ERC2 (ELKS/RAB6-interacting/CAST family member 2)
- CDK6 (cyclin dependent kinase 6)
- THY1 (Thy-1 cell surface antigen)
- JMJD1C (jumonji domain containing 1C)
- TNNC1 (troponin C1, slow skeletal and cardiac type)
- LIMS1 (LIM zinc finger domain containing 1)
- H3-3B (H3.3 histone B)
- STC1 (stanniocalcin 1)
- TUBB (tubulin beta class I)
- ROS1 (ROS proto-oncogene 1, receptor tyrosine kinase)
- PLOD2 (procollagen-lysine,2-oxoglutarate 5-dioxygenase 2)
- PTPRF (protein tyrosine phosphatase receptor type F)
- GARS1 (glycyl-tRNA synthetase 1)
- GCC2 (GRIP and coiled-coil domain containing 2)
- TAX1BP1 (Tax1 binding protein 1)
- EIF4G3 (eukaryotic translation initiation factor 4 gamma 3)

Gene list: NVP-BHG712_SW 1088
NVP-BHG712 perturbation in SW 1088 cell line (Tahoe Therapeutics)
